Gene set: TNFSF12
Species: Homo sapiens
Database: Harmonizome dataset LINCS L1000 CMAP CRISPR Knockout Consensus Signatures
Description: tumor necrosis factor (ligand) superfamily, member 12. The protein encoded by this gene is a cytokine that belongs to the tumor necrosis factor (TNF) ligand family. This protein is a ligand for the FN14/TWEAKR receptor. This cytokine has overlapping signaling functions with TNF, but displays a much wider tissue distribution. This cytokine, which exists in both membrane-bound and secreted forms, can induce apoptosis via multiple pathways of cell death in a cell type-specific manner. This cytokine is also found to promote proliferation and migration of endothelial cells, and thus acts as a regulator of angiogenesis. Alternative splicing results in multiple transcript variants. Some transcripts skip the last exon of this gene and continue into the second exon of the neighboring TNFSF13 gene; such read-through transcripts are contained in GeneID 407977, TNFSF12-TNFSF13. [provided by RefSeq, Oct 2010] (NCBI Entrez Gene Database, 8742)
Link: https://ncbi.nlm.nih.gov/gene/8742
Set type: gene perturbation
Association: gene-gene associations by differential expression of gene A following perturbation of gene B
Measurement: gene expression by L1000 assay

Increased expression (250):
DEFB1, TNFSF10, ATF3, IFI27, S100A9, LCN2, CXCL8, IFI6, F2RL1, S100A8, ANXA1, SLPI, IFIT1, CSTA, MX1, ISG15, CLDN10, IL1RN, EMP1, UCHL1, TM4SF1, IFI44L, KLK10, TACSTD2, MLF1,
KLK6, CRIP1, SERPINB2, FRMD4B, TCIM, HOPX, CFI, LMO2, PROM1, DEPP1, TPPP3, RELB, GAPDH, MYBPC1, ZBED2, ADAMTS1, THBS2, ASRGL1, CDH6, JPT1, MUC16, DHRS9, UBE2L6, LPAR1, IFI44,
AHR, OAS2, ICAM2, ELF3, LAMP3, RAMP1, CCL20, H2AC6, CD93, MX2, NNMT, TRIM22, C3, PLSCR1, SCEL, ELK3, EMX2, KRT6A, PALMD, LACTB2, PTHLH, S100A7, TMOD1, GOLT1B, NIBAN1,
SRPX2, KLK7, PI3, OAS1, AREG, CD14, BCL3, MFAP5, MS4A6A, MSLN, H1-2, AQP1, MAL, EGR3, LY86, IFT20, COL3A1, KLK8, SPATS2L, STEAP1, IL1RAP, KRT23, RNASET2, FN1, VCAN,
GEM, DOK5, BIK, SPRR1B, KCTD12, H2AC25, KLK5, IRF7, LZTS3, KLK11, TIMM8B, WFDC2, BIN1, C1orf54, S100A2, MMP7, LPAR6, ALDH1A3, STK38L, RTP4, CHEK2, MT1X, SYNE3, PITX3, CLEC3B,
MTUS1, ARHGAP29, FAR2, SPARC, ABCA8, MS4A4A, NAMPT, ARID4A, TNFRSF10B, MT1G, HERC6, RRAGD, MEOX2, FOXG1, GRB7, TUBB2A, SLN, GPRC5A, TLR4, DKK1, LY96, CX3CR1, MYO1C, HBB, PPA1,
BAMBI, PLTP, GABARAPL1, MT1E, CIAO2B, FOSB, IFI16, GCA, SH3GLB1, EVI2A, KRT7, IFIT3, RNASE1, DCN, CFB, CTSH, PNMA2, PLCB1, CRYAB, PLAAT4, MT1F, EFEMP1, SP110, RGCC, NME5,
AHNAK2, TFPI2, TSPAN1, HSPA6, HOXB2, XAF1, ALDH1A1, SSR3, IFIH1, IFITM1, ANXA2P2, LARP6, VSIG4, HERC5, FEZ1, DRC9, IL1B, LIF, SNHG32, GUCY1A1, ZSCAN18, TUBA1A, NDFIP1, KLF4, PLK2,
MANSC1, ARHGEF3, KRT14, QKI, ADAMTS5, RSAD2, SCNN1A, HTRA1, MT1HL1, NCF2, STAT1, LYPD1, DNMT3A, NAT1, TMEM47, BBOX1, MRPL19, BAD, SAT1, SRGN, LAMC2, EGR2, SELENOW, FCGR2A, RARRES1,
DNAJB4, FCGR2B, ALOX5AP, GAS7, ZNF706, AQP3, GUSBP3, NLRP2, SELL, H2BC5, ST6GAL1, CASP10, LRRC17, TMEM140, DEPTOR, TRIM29, DCTN3, KRT5, MBD1, LYPLA1, PLBD1, MYOF, AIF1, MAFB, RCAN1

Decreased expression (250):
USP7, TFF1, CD40, NELL2, MAP7, SLC38A1, CGA, PRDX2, NAV2, IL7R, TOX3, MAP3K5, DNAJA3, PDIA3, CHST2, RXRA, GOLGA8A, SLC39A6, SRRM2, PAK1, PTCH1, TIMM22, HNRNPH3, FOXF2, NEAT1,
ATP2A3, OSBPL10, HIRA, MMP12, SCUBE2, PFKL, S100P, NTS, SLC7A8, LSS, PHACTR2, SLC6A8, OLFM1, TXNIP, SLCO4A1, ARNT2, CXCL9, PDXDC1, TMEM158, SLC37A4, LPCAT1, NVL, SLIT2, MYBL1, TFF3,
FBP1, BASP1, TENT4A, NUCKS1, BEX1, PAX5, HEPH, SERPINE2, MAN2C1, EPHX2, GSPT1, JMJD6, ID1, IKBKE, KDM5D, XYLT1, FUS, CHN1, ABCC10, FUBP1, KCNK3, ACADVL, KANK1, NFATC3, MGRN1,
PNN, CD8A, TBX3, TM9SF3, GTSE1, STK10, TBL1X, ZMYND8, NDNF, VPREB3, CERK, AKT1, ITPR3, SMARCC2, SLC35D1, RASIP1, HNRNPA3, XK, RASA4, GSTT1, SELENBP1, OBSL1, SLC29A1, FASN, TSPYL2,
LUC7L3, KIF20A, CHAC1, FOXF1, PNISR, PRC1, CDC20, SLC7A5, DACT1, SRSF1, PID1, RAD23B, TATDN2, PRKCZ, DENND1B, IRS1, ETS1, FAM120A, UBE4B, PER3, BRD4, NME3, GSTA1, FOXM1, CA9,
HNRNPA2B1, DVL1, PACSIN2, PDPK1, PPFIA1, ADCY9, ARL6IP1, ABCC1, ENPP1, AKR7A3, COL4A3, EMP2, ZBTB35, PLXNB2, FLNA, GLOD4, CTSA, LRCH4, KRT20, CRKL, HNRNPM, NSMF, RABEP2, TRIB2, ADARB1,
ADCY1, SDC1, DHRS11, ANXA6, RAP2A, MICALL1, HMGCS2, KANK2, LONP2, PURA, MBOAT7, CLC, SGSM2, PRMT2, GNA11, CREBBP, SLC16A6, NAA60, SIDT2, PLCL2, RHOBTB3, PLA2G7, SCRIB, ACSL5, DSP,
MTCL1, KIF18B, EML3, GABBR1, STK26, MMP3, CBX6, ZNF768, IRS2, TARDBP, NEMP1, PKD1P1, TGFB1, SKIC2, DEK, KIF5B, PLXNA2, ELAPOR1, MAEA, HNRNPD, BRD2, AMT, DEXI, HMGN5, MTMR11,
CPS1, DGKZ, MMP9, ASB13, CRLF1, WFDC1, CDC25B, CKAP4, CCNF, HMGB2, NPR3, SLC35E2B, SRRT, RBM38, HNRNPA1, DBF4, INSIG1, TIMELESS, DNMT1, VEGFA, PCSK1, CDH11, ACTC1, CD79A, TENT5A,
GREM1, ZC3H7A, CACNA1A, PI4KA, DDR2, BAZ2A, STK25, IRX5, JCHAIN, RPL10, CDV3, DYNC1LI2, COL2A1, GSE1, SNX1, GTF3C1, VAMP1, RARRES2, CCND1, GAL, USP13, TRA2B, NOTCH2, CALD1, CENPF
